Organism: Homo sapiens
Source: Enrichr library LINCS L1000 Chem Pert
Set type: genes differentially expressed after treatment with a drug or compound
Resource: https://clue.io/

Up-regulated or higher (58):
- ABAT (4-aminobutyrate aminotransferase)
- ACSL3 (acyl-CoA synthetase long chain family member 3)
- APBB2 (amyloid beta precursor protein binding family B member 2)
- ASCL1 (achaete-scute family bHLH transcription factor 1)
- ATRX (ATRX chromatin remodeler)
- CADM1 (cell adhesion molecule 1)
- CALM1 (calmodulin 1)
- CCDC92 (coiled-coil domain containing 92)
- CD9 (CD9 molecule)
- CEP68 (centrosomal protein 68)
- COL2A1 (collagen type II alpha 1 chain)
- CUX1 (cut like homeobox 1)
- DDX3Y (DEAD-box helicase 3 Y-linked)
- FDFT1 (farnesyl-diphosphate farnesyltransferase 1)
- G6PD (glucose-6-phosphate dehydrogenase)
- GPM6B (glycoprotein M6B)
- GSN (gelsolin)
- H1-2 (H1.2 linker histone, cluster member)
- H2AC6 (H2A clustered histone 6)
- H2BC12 (H2B clustered histone 12)
- H2BC12L (H2B clustered histone 12 like)
- H2BC21 (H2B clustered histone 21)
- H2BC4 (H2B clustered histone 4)
- H2BC5 (H2B clustered histone 5)
- H2BC6 (H2B clustered histone 6)
- H2BC7 (H2B clustered histone 7)
- H2BC9 (H2B clustered histone 9)
- H3C10 (H3 clustered histone 10)
- HDAC6 (histone deacetylase 6)
- HLA-DPB1 (major histocompatibility complex, class II, DP beta 1)
- HSPA1A (heat shock protein family A (Hsp70) member 1A)
- INPP5F (inositol polyphosphate-5-phosphatase F)
- KDM5D (lysine demethylase 5D)
- KRCC1 (lysine rich coiled-coil 1)
- MAGED1 (MAGE family member D1)
- MAOA (monoamine oxidase A)
- MYBL1 (MYB proto-oncogene like 1)
- MYO5A (myosin VA)
- NCAM1 (neural cell adhesion molecule 1)
- NOTCH2 (notch receptor 2)
- ODC1 (ornithine decarboxylase 1)
- PIK3R3 (phosphoinositide-3-kinase regulatory subunit 3)
- PLAAT1 (phospholipase A and acyltransferase 1)
- POU4F1 (POU class 4 homeobox 1)
- PTTG1 (PTTG1 regulator of sister chromatid separation, securin)
- RABEP2 (rabaptin, RAB GTPase binding effector protein 2)
- RPS4Y1 (ribosomal protein S4 Y-linked 1)
- SAT1 (spermidine/spermine N1-acetyltransferase 1)
- SDC3 (syndecan 3)
- SERPINA3 (serpin family A member 3)
- ST3GAL5 (ST3 beta-galactoside alpha-2,3-sialyltransferase 5)
- STK10 (serine/threonine kinase 10)
- TRIM33 (tripartite motif containing 33)
- TSPYL5 (TSPY like 5)
- TTC3 (tetratricopeptide repeat domain 3)
- TXNIP (thioredoxin interacting protein)
- UBE2S (ubiquitin conjugating enzyme E2 S)
- YPEL5 (yippee like 5)

Down-regulated or lower (89):
- GAL (galanin and GMAP prepropeptide)
- IL1RN (interleukin 1 receptor antagonist)
- IL32 (interleukin 32)
- DPYD (dihydropyrimidine dehydrogenase)
- COL6A3 (collagen type VI alpha 3 chain)
- PCOLCE (procollagen C-endopeptidase enhancer)
- MAPK13 (mitogen-activated protein kinase 13)
- RFC2 (replication factor C subunit 2)
- MYLK (myosin light chain kinase)
- C3 (complement C3)
- TLCD3A (TLC domain containing 3A)
- IGKC (immunoglobulin kappa constant)
- GOLT1B (golgi transport 1B)
- SERPINB1 (serpin family B member 1)
- RRS1 (regulator of ribosome synthesis 1)
- SST (somatostatin)
- TNFAIP6 (TNF alpha induced protein 6)
- MYH11 (myosin heavy chain 11)
- HMGCS2 (3-hydroxy-3-methylglutaryl-CoA synthase 2)
- PLAAT4 (phospholipase A and acyltransferase 4)
- CCL2 (C-C motif chemokine ligand 2)
- F2RL1 (F2R like trypsin receptor 1)
- PLPP2 (phospholipid phosphatase 2)
- TSPAN8 (tetraspanin 8)
- KRT23 (keratin 23)
- CFI (complement factor I)
- SLC39A8 (solute carrier family 39 member 8)
- ELF3 (E74 like ETS transcription factor 3)
- RAB25 (RAB25, member RAS oncogene family)
- RGS2 (regulator of G protein signaling 2)
- SPINK1 (serine peptidase inhibitor Kazal type 1)
- BHLHE41 (basic helix-loop-helix family member e41)
- MUC16 (mucin 16, cell surface associated)
- ABHD6 (abhydrolase domain containing 6, acylglycerol lipase)
- NIBAN1 (niban apoptosis regulator 1)
- PPIF (peptidylprolyl isomerase F)
- SLCO4A1 (solute carrier organic anion transporter family member 4A1)
- CXCL2 (C-X-C motif chemokine ligand 2)
- ATF3 (activating transcription factor 3)
- IGLV3-19 (immunoglobulin lambda variable 3-19)
- MTHFD1 (methylenetetrahydrofolate dehydrogenase, cyclohydrolase and formyltetrahydrofolate synthetase 1)
- PMP22 (peripheral myelin protein 22)
- STEAP1 (STEAP family member 1)
- HOPX (HOP homeobox)
- FOSL1 (FOS like 1, AP-1 transcription factor subunit)
- PSPH (phosphoserine phosphatase)
- KYNU (kynureninase)
- SPRY2 (sprouty RTK signaling antagonist 2)
- IGFBP3 (insulin like growth factor binding protein 3)
- FABP5 (fatty acid binding protein 5)
- PDGFD (platelet derived growth factor D)
- MYC (MYC proto-oncogene, bHLH transcription factor)
- PYCR1 (pyrroline-5-carboxylate reductase 1)
- P3H2 (prolyl 3-hydroxylase 2)
- GPER1 (G protein-coupled estrogen receptor 1)
- SPON1 (spondin 1)
- GBP2 (guanylate binding protein 2)
- CD55 (CD55 molecule (Cromer blood group))
- SRM (spermidine synthase)
- TM4SF1 (transmembrane 4 L six family member 1)
- ACTA2 (actin alpha 2, smooth muscle)
- NAMPT (nicotinamide phosphoribosyltransferase)
- VCAN (versican)
- TFPI2 (tissue factor pathway inhibitor 2)
- DDX21 (DExD-box helicase 21)
- CHL1 (cell adhesion molecule L1 like)
- F3 (coagulation factor III, tissue factor)
- CTSS (cathepsin S)
- CAMK2N1 (calcium/calmodulin dependent protein kinase II inhibitor 1)
- LPAR1 (lysophosphatidic acid receptor 1)
- ARL4C (ARF like GTPase 4C)
- CXCL5 (C-X-C motif chemokine ligand 5)
- TRAC (T cell receptor alpha constant)
- IFRD2 (interferon related developmental regulator 2)
- GUSBP11 (GUSB pseudogene 11)
- LYPLA1 (lysophospholipase 1)
- MRPL15 (mitochondrial ribosomal protein L15)
- PTN (pleiotrophin)
- S100A11 (S100 calcium binding protein A11)
- POU2AF1 (POU class 2 homeobox associating factor 1)
- LDLR (low density lipoprotein receptor)
- OSMR (oncostatin M receptor)
- IGHM (immunoglobulin heavy constant mu)
- CDA (cytidine deaminase)
- GNG11 (G protein subunit gamma 11)
- COL4A2 (collagen type IV alpha 2 chain)
- IGKV4-1 (immunoglobulin kappa variable 4-1)
- CDK4 (cyclin dependent kinase 4)
- CXCL8 (C-X-C motif chemokine ligand 8)

Set: LJP006 HCC515 24H-BI-2536-0.37
